MET KNOCKOUT MOUSE GSE4451 SAMPLE 2001
Mus musculus, KEA3, kinase perturbations GEO library

Content: genes that change after a single kinase is perturbed (GEO study)

Genes (282):
Myo9b Tafa5 Fam32a Snord13 Slc8b1 2500002B13Rik Ak8 Zwint Tmem254 4931430N09Rik 7330404K18Rik Atp6v0b Nhej1 Srpk1 2410006H16Rik Slc25a30 Btg1 Ggct Slc7a6os Zcchc10 4930527L19Rik 4930528D03Rik Rad51b 1700102P08Rik Syt9
Camp Cdkn1a Sox11 Eya4 Sgca 8430419K02Rik 1700023D08Rik 4930485G23Rik Tardbp Zc3hav1 Htra2 2610034O05Rik Rala Ciao2b Tipin Pde1a Cyc1 Jun Gpc2 Lxn Golph3 Acan Lims2 Natd1 2810433H14Rik
Appbp2 Eif2ak2 Serpina12 Dbndd2 Eif1ax Cth Fabp1 1700016K05Rik Klhdc4 Pcnx4 Dsp Coq10b Gab1 H2al1m Gsta2 Ssr2 4921525D07Rik Rbp4 Topors Ca3 4930529K09Rik Smox Zfp90 2310033P09Rik Zfp108
Ddx18 Brs3 Defa-rs10 Prodh Pyy Cbx6 Kdm5b Trbv1 Igkv1-133 Dynll1 2010109N18Rik Tmem41b Zfp52 4930401O12Rik Tomm5 Cxcr2 Scarna8 7330423F06Rik Trappc5 Eaf1 Srbd1 Gm16867 Tubb3 1700057D03Rik 4930484H19Rik
Tomm20 Vps26a Smurf1 Rnf19b Slc29a1 Zc3h11a Trim33 Lmbr1 Snrpf Egr1 Armc6 Ptges3l Fgd6 Ca13 4933408A14Rik Rbbp6 Bbs10 Adi1 Atg12 Pdgfrl Khdc4 Epha2 Epb41l3 Zfand2a Nup58
Rwdd4a 2010110G14Rik 2700046A07Rik Wipi2 Tbccd1 Pinlyp Ccdc172 B430319H21Rik Serpina3c 2900002M20Rik Anapc16 Polr1f Hmga1 Riok2 BC029722 Pear1 Lhx9 Rab3b Pgk2 Lyar Tgif1 Tuba1c Snora47 Panx3 Ogfr
Zmym1 Pdia4 Spire1 Phlda1 1600014C10Rik Dusp14 5830411K02Rik Hat1 Trp53inp1 Sh3pxd2a 4931414P19Rik Ddx27 Smarca5 2310046G18Rik B430105A11Rik Soat1 Iqcf1 Timmdc1 Vrk2 Tubb6 Fst Krtcap3 Abcd4 Lrrc59 Inf2
1700047G07Rik Ak7 Mb21d2 Mettl6 Sapcd2 Selenot 4931420L22Rik 4930470H14Rik Trpm1 Dusp1 2500004C02Rik Rian Tomm40 Stfa1 Rps6ka6 Epg5 Get4 1700125H03Rik Ier3ip1 Sdad1 Pitpnc1 Cpd Snrnp200 Cish 9130214F15Rik
4930572C08Rik Ets1 Tvp23b Cep170 Msl1 Mid1 Hnrnpu Brd2 Gnl2 C030005H24Rik Med31 Snrpd2 Nudt16l2 Msmo1 Tlnrd1 Ppa1 Psat1 Snord3a Mon1a Pdia6 Naif1 Stx1b 4930511A08Rik Nop58 Arl4a
Fam204a Krt18 Fdft1 5730437C11Rik 4921507G05Rik Ccl3 4933428C19Rik 5330423I11Rik 2210009P08Rik 6030460B20Rik Cenps Srfbp1 Moap1 Tex54 Spg21 Pprc1 Fhl2 Cxcl2 Nsun2 Tmem128 Traf4 Eif4a1 Nop56 Ier2 Ppp1r15a
Sult1e1 Pcf11 Kdm3a Tmem174 Stk10 Kin Btc Rev1 Mrap 2310061D13Rik H1f4 Igkv4-74 2900024I21Rik Kpnb1 Pole3 Avpi1 Nr6a1 Nme1 2810404I24Rik Gdf11 Slc1a3 Clic1 Ubl7 Slc25a25 Grpel2
Ak4 2600014E21Rik Wsb1 Rps19bp1 Med17 Ikzf5 Zfp428
